BE-13-XC52_10uM
Homo sapiens, Harmonizome dataset NIBR DRUG-seq U2OS MoA Box Gene Expression Profiles

Dose=10uM, Indolo[1,2-a]quinazolin-5(6H)-one, 7-(1H-tetrazol-5-ylmethyl)-(9CI), NAD+ ADP-Ribosyltransferase (poly(ADP-ribose)polymerase.  PARP) Inhibitors targeting PARP1 (Novartis, 9904988)

Link: https://pubchem.ncbi.nlm.nih.gov/compound/9904988
Set type: drug perturbation
Association: gene-drug perturbation associations by differential expression of gene following drug perturbation
Measurement: gene expression by RNA-seq

Increased expression (13):
- UBA52 (ubiquitin A-52 residue ribosomal protein fusion product 1)
- UBC (ubiquitin C)
- APRT (adenine phosphoribosyltransferase)
- RPS27 (ribosomal protein S27)
- LDHB (lactate dehydrogenase B)
- RPL36 (ribosomal protein L36)
- RPS16 (ribosomal protein S16)
- LGALS1 (galectin 1)
- PAFAH1B3 (platelet activating factor acetylhydrolase 1b catalytic subunit 3)
- IFI27L2 (interferon alpha inducible protein 27 like 2)
- RPS18 (ribosomal protein S18)
- SSR4 (signal sequence receptor subunit 4)
- FAU (FAU ubiquitin like and ribosomal protein S30 fusion)

Decreased expression (1):
- USP32 (ubiquitin specific peptidase 32)
